Organism: Homo sapiens
Source: Harmonizome dataset LINCS L1000 CMAP CRISPR Knockout Consensus Signatures
Set type: gene perturbation
Association: gene-gene associations by differential expression of gene A following perturbation of gene B
Measurement: gene expression by L1000 assay

Increased expression (249):
LTF, CSRP3, CTSH, ZDHHC6, LGR5, DNAJA3, GNAS, PCLAF, S100A2, TACSTD2, TNC, S100A9, ALDH3A2, STK26, TM7SF2, SNCA, MAMLD1, NUSAP1, PRDX2, MS4A3, LRBA, CLDN4, PLOD2, HNMT, TMEM158,
ENC1, PDGFC, P4HB, ACP3, TGM2, LRIG1, KIF20A, NRGN, GRIA2, CNN3, TPSAB1, SLC6A14, PRC1, CCNA2, CXCL9, PPL, AKR7A2, PPP3CB, CCNB2, LGALS2, DLG1, SLC37A4, YME1L1, PLBD1, CHI3L1,
UBL3, PGC, PHACTR2, PKM, COL4A5, CITED2, KLHDC3, CSTA, NPM3, ATP2B4, NUPR1, ELP1, RACGAP1, IDO1, LOX, GADD45G, CHKB, IL1RN, CDK2AP1, SPTSSA, PPFIA4, NNT, CD2, ATP6V0E2, ECHDC2,
MAD2L1, ENO2, BAG2, CYP1B1, MET, DCK, PAK1, LGR4, RXRA, CROCCP2, CEACAM8, RPL10, CST6, EIF2AK2, SLC25A14, BPI, SRP54, GTF2A2, CRLF1, TMSB15A, ANP32A, RALB, MEIS2, SLC16A1, THAP12,
FIS1, RASGRP1, FAM3C, PRAME, HPGD, TTK, CCNL2, HS3ST1, CP, GALNT12, ADAMDEC1, EPAS1, EMX2, GSAP, SVIL, SMARCA1, LYST, SLC15A2, PPM1H, TPD52L1, CD40, EZH2, CXCL13, PITX1, PCP4,
ZWINT, TNFSF10, TTC3, EDRF1, EHF, EHBP1, EVL, NHERF1, NFATC3, NMU, CDKN2C, EPS8, MPP1, RNF130, S100A8, NPY, GNG10, H2AC25, DUT, TIA1, RAB38, DBF4, RHOA, SH3BGRL, H1-2,
GANAB, RABL6, PLCB1, DMXL2, TOP2A, IMPA2, PRP4K, EPHA4, NPTN, ECT2, BANK1, NDRG2, SLC44A4, CASC3, EYA2, GET1, F5, GSTA4, TOM1L1, WFDC2, ALG6, APOC1, NCOA4, FCER2, IGF2BP3,
TADA3, CAPZB, IPCEF1, SPAG4, GCNT1, MNDA, SIAH2, EFEMP1, TYMS, PLS1, TCF12, RMND5B, BIN2, UBXN2B, TMEM126B, NR2F1, PSIP1, KRT7, SH3GLB2, CD82, ATAD2, DHPS, VAMP7, AQP5, FAM8A1,
SFTPA2, EDEM3, IGHMBP2, ADIPOR2, ACTL6A, NMB, CCNB1IP1, SERPINF1, AMD1, NXN, UQCRFS1, ZBTB18, INSIG2, STMN1, CAPN1, SGMS1, TSPAN6, CA11, AKT1, PTMS, CLEC7A, GABRP, ATP13A3, TRIM37, CA9,
NME4, CNOT8, ADARB1, PDZRN3, RAD23B, CAMK1, PSMD3, APOBEC3G, ATP2C1, EFHC2, GLRX5, PREPL, GSPT1, TOP1, FXYD3, SNX10, CRYM, RER1, TRIB2, SRC, MTMR1, SFTPB, CEP70, CHKA

Decreased expression (248):
THBS2, TUBB2B, STK10, IFI27, ADGRG2, PELI1, FABP4, ATF3, SRPX, CRABP1, PCDH9, AREG, MGLL, KLF6, CLIC5, UPP1, CCN2, G0S2, MT1X, ISG20, LGALS3BP, SCGB2A2, NTRK2, FGFR1, MX1,
PIP, IER5, SLC12A2, EEF1A2, RGS5, CXCL12, MUC2, CXCL14, TUBB2A, ITM2C, ECM1, PTHLH, GPX2, CEACAM5, CDKN1A, CHAC1, FCGBP, SLC7A11, CDH17, TFPI2, PFKFB3, HSPA6, LGALS4, RFTN1, SCG5,
GALNT6, ANK2, ACAT2, DLK1, MFAP3L, NPTX2, BMP2, GRK5, TM9SF3, PCSK1N, UCHL1, LAMC2, RAPGEF5, IFI6, ASS1, MEN1, COL2A1, GREM1, PLEKHM1, TAC1, GAL, SGCE, BHLHE41, TPBG, CYTL1,
NLGN4X, CD93, TNFAIP3, ATP8B1, HMOX1, ZNF721, HSPA2, KRT20, MAP7, FXYD5, BGN, PLLP, VWF, FRZB, ABCA8, TMEM176B, SPINK1, AEBP1, COL6A1, NUP93, SEMA5A, TTC39A, ADAT1, NSG1, PXDN,
MCAM, MAP1LC3B, CEACAM7, FABP5, PDGFD, IGF1R, CEMIP, PTPRN2, ELOVL1, AQP1, SCGB2A1, HSPA1A, GPA33, OXTR, MT1HL1, TAGLN, MMP3, HEPH, IRF7, FN1, CFDP1, MYH10, FBXO2, ZFP36L2, ADIRF,
FBLN5, SHB, SNX7, PSMD11, SWAP70, IER3, NPIPB3, ID3, MT1H, GAS6, IFI16, THBS1, RGS3, COL14A1, PEG10, PQBP1, QPRT, CNOT4, AKR1C1, AUTS2, ACAA2, NEFH, SLC26A3, MMP1, TRIM36,
SLC30A1, CHST15, SLC39A8, CDH1, RRAGC, TPD52, LYPD1, FABP1, NNMT, ATP10B, VNN1, PROM1, LPIN1, NOLC1, CFD, MME, HOMER1, CALB1, SLC18A1, NAP1L2, CARD10, COL1A1, MYO1D, ISG15, TCF7,
AKAP12, ACKR3, TWIST1, LEFTY1, LSM5, ERG, RCAN1, SUPV3L1, NID2, HMGCS2, GAS2, ELF1, FAR2, ACD, ATG3, WDR45, KCNJ16, SYNM, CASP10, HAUS2, CLDN5, PEG3, AKR1C2, DHRS2, IFIT3,
PAPSS2, FSCN1, SYNPO, RYBP, PDGFRL, HOXD1, CD200, KRT14, TCP1, POLR2D, CYB5R2, MMP2, BCAS1, TMEM176A, ABCB1, LPAR1, F2RL1, CTNND1, FAM107A, PUF60, CGA, ADD3, SLC67A1, DNAJB4, FERMT1,
CLEC11A, SP100, FEZ1, FILIP1L, HTRA1, GARRE1, IGF2BP2, INHBA, JAM3, PARP12, PRR5L, ZNF160, MEAK7, LCP1, SFRP4, GLDC, EFNA1, SLCO3A1, TUFT1, COL6A2, CX3CR1, SRPX2, CALCA

Set: SLC7A14
solute carrier family 7, member 14. This gene is predicted to encode a glycosylated, cationic amino acid transporter protein with 14 transmembrane domains. This gene is primarily expressed in skin fibroblasts, neural tissue, and primary endothelial cells and its protein is predicted to mediate lysosomal uptake of cationic amino acids. Mutations in this gene are associated with autosomal recessive retinitis pigmentosa. In mice, this gene is expressed in the photoreceptor layer of the retina where its expression increases over the course of retinal development and persists in the mature retina. [provided by RefSeq, Apr 2014] (NCBI Entrez Gene Database, 57709)
Link: https://ncbi.nlm.nih.gov/gene/57709
